Organism: Homo sapiens
Source: Harmonizome dataset Tahoe Therapeutics Tahoe 100M Perturbation Atlas
Set type: drug perturbation
Association: gene-drug perturbation associations by differential expression of gene following drug perturbation
Measurement: gene expression by RNA-seq

Increased expression (100):
PEG10, SRRM2, HSP90AB1, MAP4K4, PABPC1, MACF1, MYH9, CCN2, H1-0, SRPK2, ZC3HAV1, APP, HNRNPA2B1, PGK1, TMSB4X, B4GALT5, SF3B1, EEF1A1, SUPT5H, HSPD1, HNRNPA1, CALR, PDIA6, ANKRD33B, RAD21,
GULP1, CALU, ARB2A, EIF4G2, HSP90AA1, BNIP3, TSC22D2, SETD5, TPM3, PDIA3, OSBPL8, SEC31A, FN1, GLG1, MATR3, XPO1, KMT2C, SPIDR, ERBIN, SPTBN1, ACSL3, SETD2, RUNX1T1, ANXA5, EEF2,
ZNF146, ADAM9, BTBD9, PRRC2C, USP22, MED13L, COPB1, KDM6A, VTI1A, BAZ2A, HNRNPU, PRRC2A, PLS3, RPL4, RAB8B, PRKDC, OPHN1, PUM1, IGF2, GSK3B, SMARCC1, MBNL1, BRD2, KHDRBS1, HMGA2,
GOLGA4, DLG1, MAP3K2, NR3C1, MAGI3, PRTG, EVI5, KDM3A, NAMPT, SET, EIF4H, SRSF4, SLC38A2, RPL3, PPP4R1, ELOVL5, XRN1, YAP1, CDC50A, DYNC1H1, ACTG1, LUC7L2, TTC3, HSPA8, EIF3A

Decreased expression (100):
- IMMP2L (inner mitochondrial membrane peptidase subunit 2)
- ERBB4 (erb-b2 receptor tyrosine kinase 4)
- PCDH9 (protocadherin 9)
- PLPP1 (phospholipid phosphatase 1)
- PHIP (PHIP subunit of CUL4-Ring ligase complex)
- SLIT2 (slit guidance ligand 2)
- VIM (vimentin)
- ROBO1 (roundabout guidance receptor 1)
- CADM2 (cell adhesion molecule 2)
- TMSB10 (thymosin beta 10)
- CDH10 (cadherin 10)
- TOP2A (DNA topoisomerase II alpha)
- ITGAV (integrin subunit alpha V)
- RBMS3 (RNA binding motif single stranded interacting protein 3)
- NHSL1 (NHS like 1)
- RPS27A (ribosomal protein S27a)
- NRG1 (neuregulin 1)
- TRPS1 (transcriptional repressor GATA binding 1)
- NEBL (nebulette)
- CTNNA2 (catenin alpha 2)
- CTNNA3 (catenin alpha 3)
- FTL (ferritin light chain)
- HS3ST5 (heparan sulfate-glucosamine 3-sulfotransferase 5)
- ADGRL2 (adhesion G protein-coupled receptor L2)
- PCDH7 (protocadherin 7)
- GAPDH (glyceraldehyde-3-phosphate dehydrogenase)
- NPAS3 (neuronal PAS domain protein 3)
- ADGRL3 (adhesion G protein-coupled receptor L3)
- GPC3 (glypican 3)
- COLGALT2 (collagen beta(1-O)galactosyltransferase 2)
- RPLP1 (ribosomal protein lateral stalk subunit P1)
- IGF2BP3 (insulin like growth factor 2 mRNA binding protein 3)
- RALGAPA1 (Ral GTPase activating protein catalytic subunit alpha 1)
- MRPS6 (mitochondrial ribosomal protein S6)
- MARCHF6 (membrane associated ring-CH-type finger 6)
- BMPR2 (bone morphogenetic protein receptor type 2)
- COL5A2 (collagen type V alpha 2 chain)
- BIRC6 (baculoviral IAP repeat containing 6)
- SLC44A5 (solute carrier family 44 member 5)
- LHFPL6 (LHFPL tetraspan subfamily member 6)
- RPS8 (ribosomal protein S8)
- USP53 (ubiquitin specific peptidase 53)
- UPP1 (uridine phosphorylase 1)
- TRERF1 (transcriptional regulating factor 1)
- RAI1 (retinoic acid induced 1)
- ADGRV1 (adhesion G protein-coupled receptor V1)
- NRXN1 (neurexin 1)
- RERE (arginine-glutamic acid dipeptide repeats)
- PLEKHG1 (pleckstrin homology and RhoGEF domain containing G1)
- BACH2 (BACH transcriptional regulator 2)
- CSMD3 (CUB and Sushi multiple domains 3)
- HS6ST2 (heparan sulfate 6-O-sulfotransferase 2)
- ADGRG6 (adhesion G protein-coupled receptor G6)
- SRP54 (signal recognition particle 54)
- SCFD1 (sec1 family domain containing 1)
- PRKAG2 (protein kinase AMP-activated non-catalytic subunit gamma 2)
- SEMA3E (semaphorin 3E)
- EGLN3 (egl-9 family hypoxia inducible factor 3)
- CRISPLD1 (cysteine rich secretory protein LCCL domain containing 1)
- SEMA3A (semaphorin 3A)
- UTRN (utrophin)
- RBM25 (RNA binding motif protein 25)
- HMGB1 (high mobility group box 1)
- CCDC88A (coiled-coil and HOOK domain protein 88A)
- PTMA (prothymosin alpha)
- SEMA3C (semaphorin 3C)
- BMPR1A (bone morphogenetic protein receptor type 1A)
- TOMM20 (translocase of outer mitochondrial membrane 20)
- MTHFD1L (methylenetetrahydrofolate dehydrogenase (NADP+ dependent) 1 like)
- KDM5B (lysine demethylase 5B)
- RAB7A (RAB7A, member RAS oncogene family)
- UQCRB (ubiquinol-cytochrome c reductase binding protein)
- SIPA1L1 (signal induced proliferation associated 1 like 1)
- TSPAN12 (tetraspanin 12)
- OSBPL9 (oxysterol binding protein like 9)
- ISG15 (ISG15 ubiquitin like modifier)
- SEMA3D (semaphorin 3D)
- TEX11 (testis expressed 11)
- POSTN (periostin)
- RPS24 (ribosomal protein S24)
- FAM177A1 (family with sequence similarity 177 member A1)
- SFRP4 (secreted frizzled related protein 4)
- BRWD1 (bromodomain and WD repeat domain containing 1)
- PLCB4 (phospholipase C beta 4)
- KMT2E (lysine methyltransferase 2E (inactive))
- RPS25 (ribosomal protein S25)
- NFKBIA (NFKB inhibitor alpha)
- RPL37 (ribosomal protein L37)
- MEF2C (myocyte enhancer factor 2C)
- PRELID2 (PRELI domain containing 2)
- STAG2 (STAG2 cohesin complex component)
- H3-3B (H3.3 histone B)
- RPS19 (ribosomal protein S19)
- ZFPM2 (zinc finger protein, FOG family member 2)
- S100A10 (S100 calcium binding protein A10)
- DNAJC9 (DnaJ heat shock protein family (Hsp40) member C9)
- TRA2A (transformer 2 alpha homolog)
- ID1 (inhibitor of DNA binding 1)
- RBM20 (RNA binding motif protein 20)
- ARHGAP15 (Rho GTPase activating protein 15)

Gene list: Raltitrexed_NCI-H661
Raltitrexed perturbation in NCI-H661 cell line (Tahoe Therapeutics)
